CRCGN008_HEPG2_24H:L11
Homo sapiens, Harmonizome dataset Carcinogenome Chemical Perturbation Carcinogenicity Signatures

acetamide 2.6 um perturbation at 24 h in HEPG2 (Carcinogenome)

Set type: small molecule perturbation
Association: gene-small molecule perturbation associations by differential expression of gene following small molecule perturbation
Measurement: gene expression by L1000 assay

Increased expression (43):
PPARG, CBR3, CYCS, NUDT9, C2CD2, STK10, EPHA3, EPN2, EGF, PEX11A, MAP7, SCYL3, CHN1, PLSCR3, NSDHL, TBP, PMM2, KLHL9, SLC27A3, TIAM1, TLR4, MGLL, CLIC3, TENT4A, GRB14,
SIRT3, DEFB1, TXNL4B, BRINP3, SLC67A2, ENPP4, SRGN, CRIPT, MB, MPC1, AXIN1, UEVLD, MYL2, SEC61B, TMEM267, JADE3, CD151, SLC3A1

Decreased expression (29):
- IARS2 (isoleucyl-tRNA synthetase 2, mitochondrial)
- ST6GALNAC2 (ST6 N-acetylgalactosaminide alpha-2,6-sialyltransferase 2)
- OXA1L (OXA1L mitochondrial inner membrane insertase)
- TLCD3A (TLC domain containing 3A)
- LDHD (lactate dehydrogenase D)
- DNAJA3 (DnaJ heat shock protein family (Hsp40) member A3)
- SLC7A5 (solute carrier family 7 member 5)
- CCDC86 (coiled-coil domain containing 86)
- HLA-DMA (major histocompatibility complex, class II, DM alpha)
- MTHFD2 (methylenetetrahydrofolate dehydrogenase (NADP+ dependent) 2, methenyltetrahydrofolate cyclohydrolase)
- GNAS (GNAS complex locus)
- CCNB2 (cyclin B2)
- CASP3 (caspase 3)
- HIVEP3 (HIVEP zinc finger 3)
- TRMT2B (tRNA methyltransferase 2B)
- DDX3Y (DEAD-box helicase 3 Y-linked)
- ZKSCAN3 (zinc finger with KRAB and SCAN domains 3)
- DCK (deoxycytidine kinase)
- CCNB1 (cyclin B1)
- LCT (lactase)
- FRS2 (fibroblast growth factor receptor substrate 2)
- ATP8B2 (ATPase phospholipid transporting 8B2)
- LOX (lysyl oxidase)
- RNPEP (arginyl aminopeptidase)
- MMP11 (matrix metallopeptidase 11)
- TM9SF2 (transmembrane 9 superfamily member 2)
- RNF167 (ring finger protein 167)
- TTC31 (tetratricopeptide repeat domain 31)
- PTCD3 (pentatricopeptide repeat domain 3)
